# Gly-His-Lys

Organism: Homo sapiens
Source: DSigDB
Evidence: expression signature from Connectivity Map microarrays

Down in MCF7 cells (3):
LPP, NUCKS1, RPL37A

Up in MCF7 cells (1):
- KLHL20 (kelch like family member 20)

Up in PC3 cells (31):
- ACTB (actin beta)
- GPHN (gephyrin)
- STIP1 (stress induced phosphoprotein 1)
- PSAP (prosaposin)
- SLC16A3 (solute carrier family 16 member 3)
- GAPDH (glyceraldehyde-3-phosphate dehydrogenase)
- PLAU (plasminogen activator, urokinase)
- PRKDC (protein kinase, DNA-activated, catalytic subunit)
- ENO1 (enolase 1)
- ATM (ATM serine/threonine kinase)
- TSPAN4 (tetraspanin 4)
- PLEC (plectin)
- FUS (FUS DNA/RNA binding protein)
- PRPF31 (pre-mRNA processing factor 31)
- YWHAZ (tyrosine 3-monooxygenase/tryptophan 5-monooxygenase activation protein zeta)
- TMEM230 (transmembrane protein 230)
- CRK (CRK proto-oncogene, adaptor protein)
- POLR2E (RNA polymerase II, I and III subunit E)
- PPIF (peptidylprolyl isomerase F)
- ANP32A (acidic nuclear phosphoprotein 32 family member A)
- PSEN1 (presenilin 1)
- TMED2 (transmembrane p24 trafficking protein 2)
- SDHC (succinate dehydrogenase complex subunit C)
- DLG1 (discs large MAGUK scaffold protein 1)
- IGFBP3 (insulin like growth factor binding protein 3)
- RRM1 (ribonucleotide reductase catalytic subunit M1)
- FZD8 (frizzled class receptor 8)
- PRNP (prion protein (Kanno blood group))
- MSH6 (mutS homolog 6)
- FH (fumarate hydratase)
- HSP90AB1 (heat shock protein 90 alpha family class B member 1)
